# OB-65-AI50_10uM

Organism: Homo sapiens
Source: Harmonizome dataset NIBR DRUG-seq U2OS MoA Box Gene Expression Profiles
Set type: drug perturbation
Association: gene-drug perturbation associations by differential expression of gene following drug perturbation
Measurement: gene expression by RNA-seq

Dose=10uM, Rgfp966, HDAC3 active-site competitive inhibitor;HDAC3 targeting HDAC3 (Novartis, 56650312)

Increased expression (283):
UPP1, HMOX1, TRIB3, EIF4EBP1, FTH1, FTL, DDIT4, SQSTM1, SLC3A2, ATF4, KRT34, GDF15, SLC1A5, SULT1E1, TXNRD1, CHAC1, TRIM16, BLVRB, CEBPB, MYDGF, PIKFYVE, SLC48A1, RPS18, CYP4F3, PHGDH,
IER3, CLU, HERPUD1, MFGE8, MRPL13, DDIT3, IL21R, ATP6V0B, RPL15, RPL18A, MT2A, SYTL3, CSRP1, PRR20G, PYCR1, PLPP2, FRG2C, TTC9B, RPL8, AKR1C2, RACK1, TIMP1, NUPR1, SYNGR2, STC2,
ANKRD11, TSTD1, UBC, JUND, LHFPL3, FKBP9, RBCK1, PCK2, TMEM205, SDF2L1, RPL18, CPLX2, RABAC1, SEC61A1, PPP3CA, ITGB5, ID3, NQO1, NDRG1, IL1A, OBSL1, CAMKV, RPL28, KCNQ2, ETV4,
ETV5, BEST1, ID1, SRXN1, GDAP1L1, SH2D4B, RPL36, ASS1, CYSTM1, EEF1D, PLAUR, XBP1, TEX19, SLC7A11, CYP4F11, FGF21, P4HB, PABPC1L, PPDPF, PRRX2, PKIG, AKR1A1, SFTPA2, TBC1D10C, SPANXB1,
SERPINE1, PHLDA2, SLPI, ZFAND3, MT1X, VGF, KLC3, GRINA, FADS2, SPANXA1, UBB, CXXC1, ITGA5, ZDHHC4, SESN2, KCNG1, LY6E, SSR2, BUD31, OAZ1, OSGIN1, PPY, CDPF1, LONP1, HAX1,
PCSK1N, ASMTL, PPIB, TKT, TNFSF9, PHC2, HBA2, HLA-E, CCDC85B, HM13, RPS15, PLK3, SDC4, MAFF, TMSB10, EPAS1, HMGA1, ARHGEF2, SERP1, LARP6, TAGLN3, MAFG, SLC1A4, PRDX5, RAB39B,
OLAH, NGFR, EIF1, MT1E, AUP1, PPM1J, GTPBP2, RPS2, ZNF593, CKB, DHDH, HSPA5, GNA12, OSMR, PARD6A, METAP2, SLC52A2, PRNP, SYT5, LSR, PLEKHF1, ST6GALNAC4, OSBP2, SELENOM, THEM6,
FGFR1, KRTAP2-3, SYP, RPS10, SCG5, RDH12, TRAF1, AGTRAP, AREG, INHBE, UROS, A1BG, NECTIN2, SLC29A2, MTHFD2, GPAT3, UBE2L6, S100P, ARIH2, PSMB9, BEX2, IL24, GOLT1A, PLOD1, RPL31,
ISG20, CD300A, FUT1, RHOG, PLIN3, SURF4, GMPPA, AKR1B1, CNFN, CARHSP1, MYC, TMEM151A, HLA-DPA1, TMEM54, TSPAN4, UBL4A, SPNS1, RHBDD2, RBM11, MAP1LC3B, RHEBL1, IER2, TSC22D3, KIFC2, PIM3,
RIMKLA, MSTO1, YBX2, HPCAL4, CARD19, NFE2L1, HES7, SH2B3, GPT2, FBXW5, UBL7, RPL4, MILR1, FOSL1, GNG4, CST3, RPN1, GPX4, RHOF, SSR3, OVGP1, AKR1C3, ENO3, NLRP4, LAMA1,
NQO2, TRIM25, PADI4, RPS19, SH3BGRL2, RASGRP2, EGFL7, FAM107A, HLA-B, PTPRH, TNNT1, TMEM59L, SPRR2D, SPX, NDUFB9, ABCG2, ARL2, CHPF, SLC7A8, AKR1C1, PSMD4, YIF1B, PLAT, INSL4, AIFM2,
CIAO2B, CADM3, RRAS, SLC30A3, SERINC2, RPS3, PRAF2, HKDC1

Decreased expression (288):
CLPTM1L, TPM1, PCLO, EDN2, HDGF, AP1M2, NDUFAF8, MAGED1, BIRC5, SUMO2, NF2, DTYMK, BMP4, STMN1, ZXDB, HAPLN1, KRT75, TRIP6, CXCL14, TUBB, GUK1, CENPX, GLS2, TNNT2, DCTN3,
CALM2, CPA4, MXD3, SERTAD4, MARCKSL1, CENPM, RRM2, PDLIM1, PEBP1, WNT5B, SMIM29, PHF19, GPC1, COMMD4, EIF4G2, ZNHIT1, FSTL1, CDK4, MAB21L4, TPI1, PPP1CC, AP2M1, PDXK, TYMS, CAV1,
SRP14, PCLAF, ANXA2, NUDT16L1, COA3, RPS27L, HIGD2A, ELAVL1, USP5, PDLIM2, TXNRD2, WNT11, BLOC1S6, CDKN2C, SKA2, PLK2, SELENOH, S100A2, CNN3, PSMB5, OST4, UCP2, MAF, YWHAQ, LAMTOR5,
DCTN2, ADI1, PHPT1, DYNLL1, SNAPC5, CMTM3, TNS3, HNRNPAB, XRCC6, TAX1BP3, DEF8, SEPHS1, YWHAH, WASHC2A, IRS1, C1orf198, GLI3, ARPC1A, PTMA, HRNR, SYNPO, PFKL, RHNO1, VPS52, SIVA1,
MICOS10, GNAS, RNF5, TAGLN, LRRN1, HNRNPC, ERG28, PMF1-BGLAP, RPS20, PCBP1, ATP5MC1, SPARC, SRSF2, ANXA10, SPAG5, GTF3C6, RUNX1, GTSE1, TOP2A, RAP2B, ITPA, RIPOR2, YBX1, RBP1, CAPN2,
ANXA8L1, BIRC7, SELENOW, SRSF3, SMARCB1, SLC12A7, TGFB1I1, MFAP2, PBX3, DDX24, FHL2, TFDP1, RAB34, FANCG, NEDD8, HNRNPA1, NDN, SPG21, CSDE1, TP53INP1, LOXL4, FXYD6-FXYD2, MED24, DHRS2, SNRPG,
GAS6, RIN1, LIMK2, PXMP2, GINS2, EIF4A3, RAN, TMA7, TUBG1, UQCR10, DDX39A, WDR33, ENC1, STOML2, NDUFS2, LSM7, PARVA, GPX1, GOPC, SF3B6, ECHS1, NDUFB1, VPS51, TIMCC, KHDRBS1,
EIF4E2, DUS1L, ARL4C, C22orf39, EID1, RHOA, DDX5, ERH, LCTL, COX8A, AXL, PRDX2, ANKRD13A, PTPN21, RAVER1, RNF138, POLA2, CCDC80, FEN1, TOMM22, HCCS, IRAK1, FBXO9, CPT2, ABLIM1,
EIF2AK4, HERC1, UQCRQ, DNAJC8, RUSC1, ARPC5, TUBB4B, RHOBTB3, RPL26L1, MYL6, THOP1, CAPZA1, TAF11, SRSF9, MIMS2, SET, TPGS2, PRDX3, ANP32A, TTF2, HOXC11, TMSB4X, COPS9, CDCA3, KRT80,
HMGB2, ZRANB1, CHML, AURKA, RTCB, LDHA, UBR7, NIPSNAP3A, HERC2, PRKD3, SYCP2, MED28, MCM4, NDUFB10, RARRES2, UCK1, FST, IRF2BP2, TARBP2, LAMA5, PSMB6, C6orf15, MOB3B, NDUFC1, IDH3G,
TYW3, C8orf58, DNAJA1, HNRNPDL, TUBB6, RGCC, MRPL20, LYPD1, SPAG7, CDCA8, CLTA, LSM5, CHD1L, UHRF1, ILF2, SH3BP5, UQCRFS1, KPNA2, MSI2, PPP1R7, HRCT1, MICALL2, CS, SND1, RBM3,
CENPS-CORT, RTF2, CCDC9B, PTBP1, DPYSL2, KTN1, RPL23A, PHF12, PPP1R14B, ATP5PF, PEF1, MELK, AP2B1

Link: https://pubchem.ncbi.nlm.nih.gov/compound/56650312
